Gene list: CRCGN008_HEPG2_24H:L22
Species: Homo sapiens
Database: Harmonizome dataset Carcinogenome Chemical Perturbation Carcinogenicity Signatures
Description: succinic anhydride 5.03 um perturbation at 24 h in HEPG2 (Carcinogenome)
Set type: small molecule perturbation
Association: gene-small molecule perturbation associations by differential expression of gene following small molecule perturbation
Measurement: gene expression by L1000 assay

Increased expression (47):
BPHL, HEBP1, HERC6, HLA-DMA, GFOD1, CBR3, EGF, SSBP2, MLLT11, LOC122526780, HLA-DRA, TRIM13, CYB561, GPER1, CCDC85B, TBXA2R, BIRC2, HSPA1A, GPATCH8, IFIT1, TBP, KIF20A, GNA15, FPGS, SNRPC,
WDTC1, FAM234B, OAS2, CCNH, PSMB8, NFATC4, AGPAT1, BBS10, CYCS, RGS19, TULP3, DDX60, SERPINA5, IFI44, CRADD, SCGB2A1, TIMM17B, ZNF467, ZBED8, MRPL49, ANKRD6, WDCP

Decreased expression (34):
- ZNF586 (zinc finger protein 586)
- MRPS2 (mitochondrial ribosomal protein S2)
- ACOT9 (acyl-CoA thioesterase 9)
- PCNA (proliferating cell nuclear antigen)
- IARS2 (isoleucyl-tRNA synthetase 2, mitochondrial)
- ISOC1 (isochorismatase domain containing 1)
- CNDP2 (carnosine dipeptidase 2)
- CD320 (CD320 molecule)
- TUBB6 (tubulin beta 6 class V)
- HMGCS1 (3-hydroxy-3-methylglutaryl-CoA synthase 1)
- SLC35F2 (solute carrier family 35 member F2)
- PSMB10 (proteasome 20S subunit beta 10)
- ANKRD10 (ankyrin repeat domain 10)
- DDX3Y (DEAD-box helicase 3 Y-linked)
- OXA1L (OXA1L mitochondrial inner membrane insertase)
- FBXL12 (F-box and leucine rich repeat protein 12)
- CCNB1 (cyclin B1)
- SYNGAP1 (synaptic Ras GTPase activating protein 1)
- CASP7 (caspase 7)
- LGMN (legumain)
- PCK2 (phosphoenolpyruvate carboxykinase 2, mitochondrial)
- SLC7A5 (solute carrier family 7 member 5)
- RBM34 (RNA binding motif protein 34)
- PRPF4 (pre-mRNA splicing tri-snRNP complex factor PRPF4)
- GAS6 (growth arrest specific 6)
- FUBP3 (far upstream element binding protein 3)
- CCP110 (centriolar coiled-coil protein 110)
- SMIM5 (small integral membrane protein 5)
- SLCO4A1 (solute carrier organic anion transporter family member 4A1)
- SEPTIN8 (septin 8)
- LSM5 (LSM5 homolog, U6 small nuclear RNA and mRNA degradation associated)
- PAEP (progestagen associated endometrial protein)
- SLAMF7 (SLAM family member 7)
- MYO1A (myosin IA)
